Organism: Homo sapiens
Source: Harmonizome dataset LINCS L1000 CMAP CRISPR Knockout Consensus Signatures
Set type: gene perturbation
Association: gene-gene associations by differential expression of gene A following perturbation of gene B
Measurement: gene expression by L1000 assay

Increased expression (249):
COG7, CD40, CXCL13, ALCAM, NPIPB3, GUSBP3, ACP5, ZNF652, CD200, ATP6V1D, VCAM1, ANXA3, CA2, CASP2, SNX11, LAPTM4B, SOCS2, C1QA, LITAF, GAPDH, MARCKS, PDE2A, PAN2, TGIF2, MT1E,
EIF5A, IFI6, CRABP2, ACOT7, RGS1, VEZF1, CETN2, NAB1, BCL2A1, UGCG, MT1F, PHLDA1, MAGEA3, EIF2S3, C1QB, PAPSS2, PEG10, ATP6V0B, SRGN, FKBP1B, RRS1, CCL17, PLPBP, KYNU, TMEM243,
XPNPEP1, PUF60, FGFR2, POLR2I, TPBG, ACKR3, RMDN1, LOXL2, NETO2, ESD, SSR3, PPP1R3C, MSMO1, ALDH7A1, PNO1, SPATS2, CRK, DLST, SDC4, ST13, NLRP2, PLAGL1, CXCL12, RSL1D1, ERI2,
DUSP11, RDH14, ZNF185, ARL3, ARPP19, CTSS, RAB11FIP1, NXN, PROM1, DNASE1L3, PEX2, CDKAL1, PCTP, UBFD1, TAB2, TRAK2, HEATR6, ZYX, COMMD8, THBD, ICAM3, OXA1L, GPR137B, LRRC37A3, ARNT2,
CYBRD1, MEPCE, TNNT1, CDR2, FSCN1, RNF125, RTN2, MT1G, BTG3, BBOX1, KLF7, CSTA, DCXR, IFI27, BEX3, CSRP2, LAGE3, SUPT4H1, LY96, SLC25A24, ZNF410, NIP7, PHACTR4, RHOF, DEFB1,
KRT81, HNRNPL, MTHFD1, CX3CL1, ZBED2, GJA1, LYPLA1, ARMCX6, SRD5A1, GLUD1, MRPL40, CHCHD2, AMZ2, ZC2HC1A, C1orf54, DCAF16, ARMCX1, ATG101, CDC42EP3, PGAM1, ARMCX2, SS18, TFAP2A, EFHC1, RPA3,
ZNF512B, EIF3I, CLEC4A, DCTPP1, CXCR4, IL10RB, STON1, TGFB2, FAM114A1, PLVAP, NREP, ZDHHC4, HHEX, BBOF1, CNIH1, LGALS13, ANXA6, PTGER4, HSD17B7, KMO, DALRD3, MT1X, GTF2H2B, IRF7, C21orf91,
TRIM8, LYRM1, RRAGD, MED6, AQP1, GSTP1, DSE, ATP6V1B1, PPID, EVI2A, KLF9, GSTM3, ENPP2, FCN3, ADAM19, POGLUT2, BIRC3, SORBS3, SST, SLC15A2, GARS1, APEX1, NDUFAB1, SYT17, FLCN,
AP2B1, PHC3, DNAJC12, GLOD4, PRSS21, IL15, TXNDC9, LSP1, ABHD10, RNASE6, ALOX15B, RIDA, BCAS3, FTO, ATRAID, TRMT2B, COQ2, THBS1, CDC42SE1, GUCY1A1, CREB1, TPM2, COPS7A, INHBB, NGRN,
PHTF2, DUSP2, COG2, DPY19L4, ADAM12, MUC16, KRT13, MBD1, REL, CRIP2, SF3B5, RASSF2, ZFHX4, MT2A, ADSL, GSTM2, SNX7, AP3S1, BDH2, SCAND1, ZNF267, SHCBP1, HBB, GABARAPL2

Decreased expression (249):
AGR2, LTF, C3, SERPINA1, PAK1, LGR5, LEF1, TSPAN8, SERPINA3, GRIA2, CYP1B1, STEAP1, EPCAM, AZGP1, SSBP2, LYN, HOPX, PLAAT4, AKR1C3, NDRG1, PLAAT3, NELL2, CHI3L1, ABCA8, TFF3,
SPINK1, MYH11, BTG2, RCAN2, MAP7, DPP4, NEAT1, C1R, CDH1, ITM2A, S100A7, VLDLR, SCD5, CX3CR1, CTSV, CFB, ITPR3, SCGB2A2, COL15A1, CXADR, G0S2, RNF128, TPSAB1, PKP2, THBS4,
SERINC5, PERP, CHRDL1, SERPINF1, COL1A2, AGAP1, SLC4A4, CXCL8, SYBU, STK26, DSP, IMPA2, DEPTOR, SYNE3, SCGB2A1, CHI3L2, ORM1, SCGB1D2, YBX3, S100A8, CHAC1, GAL, MAOA, CDH3, COL5A2,
AKAP7, NFATC3, ITGB7, ALDH1A1, RAD23B, PDZK1IP1, MANSC1, RAPSN, ECM2, MPZL2, APOD, COQ8A, PTCH1, MYO6, OPHN1, PEG3, NID2, STEAP3, MLPH, SFRP4, GNAI1, NT5E, ELOVL5, PTN, SPON2,
TRPM4, LMO3, ASPN, SEMA4D, C1S, CALCB, IPO13, TCTN2, PRUNE2, CTNNA2, PTP4A3, FMOD, TYRO3, APOA2, S100A9, GPC3, OVGP1, ASS1, WDR7, CALCA, AAMDC, IGFBP6, MARCHF3, SLPI, ACSL5,
LCN2, FA2H, MGP, TXNIP, NKX3-1, PPL, GALNT2, E2F2, MMP1, SORBS1, RMND5A, COLEC12, SKIC2, TPD52L1, FRZB, CACNA1D, ABHD6, PCSK5, H1-2, EPB41L4B, CHST2, AEBP1, RSRP1, PTGDS, PKP1,
EIF5B, CD46, FBLN2, STAT3, HOMER2, AMDHD2, ADGRG2, DDR2, DIRAS3, S100A12, HSD17B2, DOCK9, PRKCB, SNX1, S100P, PLPP2, CES1, FKBP11, VAMP1, TIMP4, IKBKE, APOL1, ARID4A, OSR2, FUS,
SERPING1, ADM, MAP3K5, PSAT1, CNTNAP2, RET, DHFR, MXRA5, NECTIN3, EPHX1, LRP4, APOB, PLN, CLDN4, SRPK1, AMACR, F3, PDZRN3, MTMR11, RARRES1, CDS1, KCND3, RAB25, TAOK3, FNDC3B,
PAM, LSR, AKR1C1, ENPP4, CTSE, TUBB2A, AHNAK2, CEBPB, TMBIM1, TGFA, DPYSL3, AGTR1, PLS1, MKNK2, RGS5, MPC2, HP, KLRK1, TECR, SUGP2, PAQR6, CDC14B, PID1, GLRB, PSD3,
SERPINB5, CFI, LAMB1, VPS13C, KRT20, VSNL1, IL20RA, RAMP1, KIF13B, NSUN5P1, RXRA, ENAH, HK2, PCSK1, PRKAR2B, SNRNP70, KLK2, PLBD1, KANK1, ZDHHC11, AHSG, HLA-B, FILIP1L, PYGL

Gene set: RASGRP1
RAS guanyl releasing protein 1 (calcium and DAG-regulated). This gene is a member of a family of genes characterized by the presence of a Ras superfamily guanine nucleotide exchange factor (GEF) domain. It functions as a diacylglycerol (DAG)-regulated nucleotide exchange factor specifically activating Ras through the exchange of bound GDP for GTP. It activates the Erk/MAP kinase cascade and regulates T-cells and B-cells development, homeostasis and differentiation. Alternatively spliced transcript variants encoding different isoforms have been identified. Altered expression of the different isoforms of this protein may be a cause of susceptibility to systemic lupus erythematosus (SLE). [provided by RefSeq, Jul 2008] (NCBI Entrez Gene Database, 10125)
Link: https://ncbi.nlm.nih.gov/gene/10125
